Set: LJP005 HS578T 3H-foretinib-10
Species: Homo sapiens
Database: Enrichr library LINCS L1000 Chem Pert
Set type: genes differentially expressed after treatment with a drug or compound
Resource: https://clue.io/

Up-regulated or higher (54):
CXCL5 TFF3 PELI2 ID2 CXCL12 FAM53B PSAT1 PDCD4 SOX4 MKRN1 ARHGAP44 DNAJB2 PSAP CEMIP PLA2G2A DDIT4 EIF4B RAB31 ASS1 LUM NFIL3 MXI1 CFB ASCL1 CCNG2
MTSS1 CDKN1A COCH RGS2 ADAMTS5 EYA2 SOD2 PIK3R3 HERPUD1 NUCKS1 C5 EDNRA TSC22D3 PENK CXCL3 CHAC1 ST6GALNAC2 IMPA2 PIGB KLHL24 HOXC10 HMOX1 FGFR3 VCAM1 CRISPLD2
BCKDHB TENT5A CLCA1 SPON2

Down-regulated or lower (96):
- ADM (adrenomedullin)
- ADRB2 (adrenoceptor beta 2)
- AMIGO2 (adhesion molecule with Ig like domain 2)
- AMOTL2 (angiomotin like 2)
- ANXA1 (annexin A1)
- ANXA3 (annexin A3)
- AREG (amphiregulin)
- ARHGAP29 (Rho GTPase activating protein 29)
- ARHGDIA (Rho GDP dissociation inhibitor alpha)
- ARL4C (ARF like GTPase 4C)
- ASPH (aspartate beta-hydroxylase)
- AXL (AXL receptor tyrosine kinase)
- CAST (calpastatin)
- CAV2 (caveolin 2)
- CCL2 (C-C motif chemokine ligand 2)
- CCN1 (cellular communication network factor 1)
- CCN2 (cellular communication network factor 2)
- CCND1 (cyclin D1)
- CDC25A (cell division cycle 25A)
- CEMIP2 (cell migration inducing hyaluronidase 2)
- CLIP1 (CAP-Gly domain containing linker protein 1)
- CRIM1 (cysteine rich transmembrane BMP regulator 1)
- CXCL14 (C-X-C motif chemokine ligand 14)
- CXCL9 (C-X-C motif chemokine ligand 9)
- DDX3Y (DEAD-box helicase 3 Y-linked)
- DKK1 (dickkopf Wnt signaling pathway inhibitor 1)
- DKK3 (dickkopf Wnt signaling pathway inhibitor 3)
- DLC1 (DLC1 Rho GTPase activating protein)
- DST (dystonin)
- DUSP14 (dual specificity phosphatase 14)
- DUSP6 (dual specificity phosphatase 6)
- EDN1 (endothelin 1)
- EEF1A2 (eukaryotic translation elongation factor 1 alpha 2)
- EGR2 (early growth response 2)
- EMP1 (epithelial membrane protein 1)
- EPHA2 (EPH receptor A2)
- EREG (epiregulin)
- F2RL1 (F2R like trypsin receptor 1)
- F3 (coagulation factor III, tissue factor)
- FILIP1L (filamin A interacting protein 1 like)
- FJX1 (four-jointed box kinase 1)
- FOSL1 (FOS like 1, AP-1 transcription factor subunit)
- GABRP (gamma-aminobutyric acid type A receptor subunit pi)
- GADD45A (growth arrest and DNA damage inducible alpha)
- GBP1 (guanylate binding protein 1)
- GLIPR1 (GLI pathogenesis related 1)
- GLS (glutaminase)
- GUCY1A1 (guanylate cyclase 1 soluble subunit alpha 1)
- HBEGF (heparin binding EGF like growth factor)
- HMGA2 (high mobility group AT-hook 2)
- IER3 (immediate early response 3)
- ISG15 (ISG15 ubiquitin like modifier)
- ITGA4 (integrin subunit alpha 4)
- ITGAM (integrin subunit alpha M)
- JMJD6 (jumonji domain containing 6, arginine demethylase and lysine hydroxylase)
- JUN (Jun proto-oncogene, AP-1 transcription factor subunit)
- KLF10 (KLF transcription factor 10)
- KLF6 (KLF transcription factor 6)
- LAMA3 (laminin subunit alpha 3)
- LMO2 (LIM domain only 2)
- LRIG1 (leucine rich repeats and immunoglobulin like domains 1)
- MACF1 (microtubule actin crosslinking factor 1)
- MAFF (MAF bZIP transcription factor F)
- MAP1B (microtubule associated protein 1B)
- MARCKS (myristoylated alanine rich protein kinase C substrate)
- MET (MET proto-oncogene, receptor tyrosine kinase)
- MYBL1 (MYB proto-oncogene like 1)
- MYC (MYC proto-oncogene, bHLH transcription factor)
- MYOF (myoferlin)
- OXTR (oxytocin receptor)
- PEA15 (proliferation and apoptosis adaptor protein 15)
- PHLDA1 (pleckstrin homology like domain family A member 1)
- PRNP (prion protein (Kanno blood group))
- PTX3 (pentraxin 3)
- RGCC (regulator of cell cycle)
- RGS4 (regulator of G protein signaling 4)
- RIPK2 (receptor interacting serine/threonine kinase 2)
- RRS1 (regulator of ribosome synthesis 1)
- SAMD4A (sterile alpha motif domain containing 4A)
- SEC14L1 (SEC14 like lipid binding 1)
- SERPINB2 (serpin family B member 2)
- SLC16A3 (solute carrier family 16 member 3)
- SMURF2 (SMAD specific E3 ubiquitin protein ligase 2)
- SORL1 (sortilin related receptor 1)
- SOX9 (SRY-box transcription factor 9)
- SPRY2 (sprouty RTK signaling antagonist 2)
- STC1 (stanniocalcin 1)
- STK17A (serine/threonine kinase 17a)
- SYNM (synemin)
- TACSTD2 (tumor associated calcium signal transducer 2)
- TIPARP (TCDD inducible poly(ADP-ribose) polymerase)
- TLR4 (toll like receptor 4)
- TSC22D2 (TSC22 domain family member 2)
- TXNRD1 (thioredoxin reductase 1)
- UAP1 (UDP-N-acetylglucosamine pyrophosphorylase 1)
- ZFP36L1 (ZFP36 like 1 zinc finger CCCH-type)
